Silenced gene: ZGLP1
Species: Homo sapiens
Database: CM4AI KOLF21J CRISPRi Gene Perturbation Atlas, Harmonizome

Up-regulated genes (248):
MRPS2, ZRANB3, TSSC4, RNF214, SLCO3A1, LGALS14, MAP3K4, DUSP29, PAX7, ADIPOR2, VIT, MYCT1, SNPH, CASS4, LRTM3, LRRC10B, WNT10A, GULP1, PECAM1, CHADL, DPF3, MAL, GDF15, NR2E1, APOL3,
SNCB, ZBED11, C2orf78, PCBD2, ZNF648, PP2D1, S1PR2, GABRA4, AVP, MGAT4D, MUCL3, CCDC154, ASIC3, ZBTB8A, PTGS2, SLC34A2, PENK, C20orf204, DIRAS2, LAMA4, IGIP, FBXL8, C1QL2, CXCR4, SLC22A9,
SYNGR4, CEL, TMEM52B, SIAH3, TOMM20L, THEMIS, PRSS22, CPA2, TPPP, C8orf89, TMEM132E, SLC6A2, UNC5C, XIRP2, SLC28A3, TMPRSS15, TBX3, CDKN2B, SLC6A12, BBLN, PSD2, CD163, COL19A1, SCAMP2, ANKRD40CL,
TEX48, ADAM21, TMEM271, NCF1, CIB4, PFKFB1, BCL2L15, PRR19, HTR3C, DPPA3, EVPL, ANKRD55, RSPH4A, SQLE, TAS2R3, RPS7, FAP, ITPRID2, ZNRF3, HYCC1, MORN5, TSPAN5, MORF4L2, TCIRG1, CLDN22,
ZNF414, ALOX5AP, LHX2, LRRC53, CARD18, BIRC7, GLIPR1L2, GDF6, CALM1, SLC16A6, GPR151, STX11, FHL3, REXO4, CCDC38, CST11, PDCD1, ZNF837, HEPHL1, CALHM3, SORCS1, MYOZ2, SLC5A7, MYOC, PCDH8,
DKK1, FSTL5, TM4SF20, RPS14, CTRB1, EVI2A, USP1, PNLDC1, GRHL1, S100A1, GYPB, KL, CFAP206, SCN3A, CLCN7, MTRES1, UTS2, SDHAF1, SMIM23, CD300E, CLDN15, PHAX, FOXN4, DDX4, RPS23,
RPL9, NXPE2, VSIG10L2, HES2, ZCCHC10, FRMPD2, MRPL53, CDC27, GALP, PNMA6F, L3MBTL4, PDE6C, KIAA1755, CIBAR2, CLCF1, SEMA3G, TAS2R60, GALK1, CSNK2A3, PEAK3, PGA5, STOML1, C10orf67, CEP170B, ANGPTL8,
CLDN10, SRRM4, SLAMF1, IZUMO4, MNMIP1, PLVAP, PRR18, KLK5, RABEP1, MAP3K6, RAB7B, SRXN1, RGCC, APEX1, SMG6, BRF1, DNAJC22, LRRN4CL, SERPINB8, HTRA4, LGALS12, CFAP74, CIMAP1B, CNDP2, RPL7,
SPDL1, DLX4, LSM2, THG1L, IL6, SPINK4, TMEM132D, LRCH3, NUBP1, APOL4, MAMLD1, MCM6, SMPX, APMAP, CCDC17, MAB21L4, ZMYND10, OR2A5, C20orf202, XCL2, BCKDHB, PDC, PAGE2B, LGALS3BP, ABCA6,
TNFSF18, GZMM, PRR15L, VCL, ILDR2, TM7SF3, NPFFR1, UMOD, IL12A, MRPL15, MYO1G, LMX1B, AKR7L, MLC1, ZC3H12D, CD34, CYP2R1, ARFGAP2, CFAP276, UCP1, TMEM141, FSIP1, TLDC2
